Compass Family Ash2L Corticogenesis GSE120988 1
Mus musculus, Enrichr library RNAseq Automatic GEO Signatures Mouse

Study: GSE120988
Set type: genes differentially expressed between conditions of a GEO RNA-seq study

Up-regulated or higher (250):
2810025M15Rik, Adam12, Adam19, Adamts14, Aen, Ahcy, Akap12, Anln, Anp32b, Anxa2, Apln, Areg, Arhgap11a, Arhgap19, Atad2, Rad54l, Aunip, Aurka, Aurkb, Bard1, BC030867, BC055324, Birc5, Brca1, Bub1,
Bub1b, Cacng8, Cad, Ccna2, Ccnb1, Ccnd1, Ccnd2, Ccne1, Ccnf, Cdc20, Cdc45, Cdc6, Cdca3, Cdca5, Cdca7, Cdca7l, Cdca8, Cdh22, Cdh4, Cdk1, Cdkn3, Cdt1, Cenpa, Cenph, Cenpi,
Cenpn, Chaf1a, Chaf1b, Chek1, Chek2, Chst7, Chtf18, Cip2a, Ckap2, Cks1b, Cks2, Clspn, Dbf4, Dctpp1, Ddias, Ddx11, Diaph3, Dna2, Dnajc9, Dnmt1, Dtl, Dusp6, Dut, E2f1, E2f2,
E2f8, Ect2, Eef1e1, Eme1, Ercc6l, Esco2, Exo1, F2rl1, Fanca, Fancd2, Fanci, Fen1, Fignl1, Foxm1, Gars1, Gen1, Gins2, Gmnn, Got1, Gtse1, H2az1, Hat1, Haus6, Hells, Hirip3,
Hmgb2, Hmmr, Hspd1, Igfbp2, Igfbp3, Igfbp4, Impa2, Incenp, Inka2, Ipo5, Iqgap3, Jpt2, Kcnc1, Kif11, Kif15, Kif18a, Kif18b, Kif20a, Kif20b, Kif22, Kif23, Kif24, Kif2c, Kif4, Kifc1,
Knl1, Kntc1, Kpna2, Lgals1, Lig1, Lmnb1, Lrrfip1, Lsm2, Lyar, Mad2l1, Mastl, Mcm10, Mcm2, Mcm3, Mcm4, Mcm5, Mcm6, Mcm7, Mdc1, Mest, Mki67, Mms22l, Msh6, Mxd3, Mybl2,
Nasp, Ncapg2, Ncaph, Nek2, Ngfr, Nop58, Nsl1, Nucks1, Nudt4, Nuf2, Nup107, Nusap1, Odc1, Pakap, Parpbp, Pask, Pbk, Pclaf, Pcna, Plk1, Plk4, Pmf1, Pold1, Pold2, Pole,
Pole2, Pole4, Polh, Rpa2, Ppil1, Prps1, Prr11, Psmc3ip, Racgap1, Rad18, Rad51ap1, Ran, Ranbp1, Rangap1, Rassf3, Rbbp7, Rbl1, Recql4, Rfc4, Rhoq, Rmi2, Rrm1, Rrm2, Ruvbl1, Sack1d,
Sae1, Sdc1, Sgo1, Sgo2a, Shmt1, Ska3, Skp2, Slc25a25, Slc7a1, Smc2, Smc4, Smpdl3b, Spag5, Spc24, Spc25, Spdl1, Spred2, Spry1, Spry4, Srm, Stil, Tacc3, Tcf19, Tedc1, Ticrr,
Timeless, Tk1, Tmem97, Topbp1, Tpm4, Tpx2, Ttk, Tuba1b, Tubb4b, Tubb6, Txn1, Ube2c, Ube2s, Uhrf1, Ung, Usp1, Blm, Wdhd1, Wdr62, Wee1, Wwc1, Xkr5, Rad51, Ybx3, Zwilch

Down-regulated or lower (250):
2310022B05Rik, Abcc5, Acaa1a, Acadsb, Acat3, Acss1, Adcyap1r1, Adhfe1, Agt, Ahnak, AI464131, Aldh6a1, Ampd3, Angptl4, Ankrd28, Ankrd6, Apoe, Appl2, Arhgef10l, Arl4a, Arvcf, Atg13, Bcan, Bcar1, Bcas3,
Bckdha, Bpgm, C1ql1, Ca5b, Cadm2, Cadm4, Calcoco1, Capn5, Cbx7, Cdk18, Cdk19, Celsr1, Cldn11, Clmb, Clu, Col27a1, Col9a2, Col9a3, Coq8a, Cst3, Scp2, Ctnnal1, Ctsf, Cyp2j6, Cyp4f17,
Cyth1, Daam2, Dbndd2, Dennd11, Dhrs3, Dhx32, Dnaaf9, Dscaml1, Dusp15, Ednrb, Eeig1, Eepd1, Elf1, Emp2, Enpp2, Enpp6, Entpd2, Entrep1, Epb41, Epb41l2, Eps15, Erbb4, Fam13c, Fam222a, Fam234a,
Fbxo2, Fbxo32, Fbxo44, Fgfr2, Flcn, Foxo4, Fuz, Galnt16, Gdpd2, Gja1, Gltp, Glud1, Gm973, Gpr146, Gpr153, Gpr37l1, Gramd2b, Gsn, Hey1, Hhipl1, Id4, Igsf10, Igsf11, Ing4, Ints6l,
Itga7, Kcne5, Klhl25, Ldlrad3, Leng8, Lgi3, Lima1, Lrch3, Lrp4, Lsamp, Maf, Man1c1, Marchf8, Mdga1, Megf10, Mindy1, Mmd2, Mob3b, Mpv17, Mpzl1, Mrip-ps, Mro, Mroh3, Mtmr10, Mxd4,
Myrf, Naaa, Naprt, Ncald, Ndrg2, Nhlh1, Niban1, Nipal3, Npc1, Cnp, Nrbp2, Ntrk2, Ophn1, P4ha3, Pacsin3, Padi2, Paqr7, Parvb, Pax6, Pcdh15, Pcmtd2, Pdgfra, Pdzrn3, Per3, Phyhipl,
Pink1, Pla2g7, Plcg2, Pld2, Plod1, Plp1, Plxnb1, Plxnb3, Ppp1r16b, Ppp2r2b, Ppp4r1l-ps, Prdm16, Mbp, Prkcq, Ptpdc1, Ptpre, Pxdn, Pxn, Pygb, Rasgef1b, Rdh5, Reep3, Rffl, Rftn2, Rhbdl3,
Rin2, Rnd2, Rnd3, Rsrp1, S100a1, S100a13, S100a16, S100b, Sash1, Scarb2, Scrg1, Sema5b, Septin8, Serinc5, Sh3bp4, Sh3d19, Shisal1, Shroom2, Sirt2, Slc15a2, Slc1a1, Slc22a23, Slc24a3, Slc30a10, Slc44a1,
Slitrk6, Snta1, Snx22, Snx30, Snx32, Sorbs3, Sox21, Sox6, Spag9, Spon1, Srebf1, Srpk3, Synpo2, Tapbp, Tbc1d4, Tcf7l1, Tcf7l2, Tcp11l2, Tgfbr3l, Timp3, Tmcc3, Tmeff2, Tmem278, Tmem59, Tnr,
Tns3, Tox3, Tpbg, Tpp1, Tprn, Trp53bp2, Tsc22d4, Tshr, Tshz1, Tspan15, Ttyh1, Ttyh2, Tubb4a, Ugt8a, Usp20, Ust, Vcam1, Wdr45, Wdr81, Ypel3, Zdhhc14, Zdhhc18, Zfp276, Zfp488, Zfp608
